# GSE220520_3_v_7_ethanol_mouse

Organism: Mus musculus (genes given as human orthologs)
Source: Harmonizome dataset RummaGEO Drug Perturbation Signatures
Set type: drug perturbation
Association: gene-drug perturbation associations by differential expression of gene following drug perturbation
Measurement: gene expression by RNA-seq

wild type pair fed replicate liver strain c57bl/6 sex male vs fat1 etoh replicate liver strain c57bl/6 sex male (RummaGEO, )

Increased expression (1018):
CNBD2, THRAP3, KDM4A, GOLGA3, DYNLL2, ESRRA, GRIN3B, PDE4D, FAM20B, ZNF518A, CPSF2, UGGT1, ICAM1, CFLAR, MYD88, ZBTB43, EIF4G2, GABPB2, C2orf72, SGMS1, DAND5, CTIF, GSS, UQCRB, PSAP,
HACD1, ALS2CL, STON2, CRAT, RANBP2, TAF15, PRKAR2A, FOXN3, EVPL, GNAQ, PLEC, TIMM29, TMEM11, MRPL21, FOSL2, NRDC, ADAP1, NEK9, HUWE1, ATP13A3, GSR, TTC3, ERICH4, CDC42BPG, HMGN5,
ACTR2, FNIP1, NAA25, PDHX, MARCHF6, COPRS, CPOX, UHMK1, SNRPG, FAM20A, KANK4, DVL2, PHF14, ZBTB7A, ARHGEF11, ABCF1, CEND1, BMS1, HEXA, HMBOX1, GFM2, PLEKHB2, SYT12, MOGAT1, ALKBH5,
ZMYM3, VAPB, SLC22A3, TMED9, TEX2, ILRUN, PLOD1, RNASE2, RNF214, TPR, SPATA3, STAM, FAM13B, CLCN4, DYNC1LI2, ARF6, OXSR1, SARS1, FBXW11, AHRR, CHMP3, PTGES3, TMED4, MAP3K14, PLCL2,
P4HB, G0S2, OXR1, PRUNE1, FAM131C, ORMDL3, UBE2K, OS9, ZNF652, SLC2A1, PGGT1B, LARP4, BLTP1, PLEKHA1, MARCHF9, TFE3, SEM1, LGALS1, PC, MAFF, CANX, CLMB, KIF1C, DICER1, BAG1,
PARD6B, ZNF688, WWTR1, CADM1, SNAPC5, TOPORS, BIRC6, SLC39A4, LONRF3, DKK3, C11orf86, NEURL1, GAREM1, PCNT, TANC2, LEPROT, PNPLA8, RABEP1, TMX1, DSPP, KLHDC3, NKX3-1, NHEJ1, TAF2, ANXA2,
ZFYVE16, PTPRA, ATP2A2, ABHD15, ZKSCAN5, ADRA2A, TEX30, VWA8, TMEM176B, FHDC1, CD9, USP9X, BIN1, SPAG9, RC3H1, ARHGAP35, MATN2, GALK1, SP1, PLEKHF1, GLG1, NDUFS2, SELENOV, HDAC11, EIF3A,
CPEB4, MYPOP, SLC39A7, SLC16A7, PBDC1, PHF10, CREBRF, ASB13, ITGB5, TXN, RUSC1, SEPTIN11, NGLY1, YKT6, PIP4K2C, FGFR1OP2, USP7, CRTC2, RETSAT, VAMP8, CRY1, NPNT, CEBPE, PPM1A, OR10C1,
HECTD4, MECP2, HSPA9, MRPS6, FZD4, ARFGAP1, CCPG1, ABCC3, TMEM51, ZRSR2, ENTPD7, EGR2, KCTD15, PRICKLE3, TVP23B, PIN4, HIPK1, CHD3, IFRD2, PLAA, CMPK1, RAB3GAP2, RRBP1, TMEM64, CHPF2,
FZD5, PHEX, ADORA1, MIA3, PTPRJ, SLC8B1, HOOK1, CLK3, PYROXD2, HCFC1, TRPV6, VPS11, HTR2B, SERTAD3, THOC5, AKR1A1, CRYL1, PPFIBP2, BSG, RBM19, PAPOLA, COA5, MAP4K4, DCAF12, SP3,
FRMD6, NRG1, ESRRB, FAM199X, UBTD1, HPSE2, SDF2, TPGS1, SSX2IP, HEG1, VTI1B, POLR3B, DYRK1A, CCDC112, ANTXR2, NSRP1, CREB3L3, GABRB3, UGDH, BAP1, NCOR1, CNPY4, ECPAS, MAPK6, USP19,
FBXO44, ACIN1, PKP4, REST, NRDE2, SLMAP, KLF9, MBD6, CYP26B1, PHACTR4, AHCYL2, RTL4, SYNE3, WDR59, BIRC2, PAIP2, CD63, PPARA, CYP21A2, TBC1D20, DYRK2, FMNL2, PTPN11, CECR2, COPS9,
SRCAP, VPS26C, F11R, GNL3L, C2CD5, DNAJC14, MAN1A2, RHEB, DENND5A, SSH1, FAM168A, JADE1, HIPK3, PROCA1, PRRT3, GALNT10, LDLRAP1, MERTK, RABGAP1, EIF4G3, BNIP5, PIH1D2, BCL2L2, ANAPC13, RUFY4,
ITGB1BP2, TMEM198, UNC79, FLCN, MYRF, ASXL1, DHX9, DNAJC5, RRAGC, BRD2, ACE2, PALS1, EMC1, PRKAA1, BPNT1, HADHA, GXYLT1, CHD4, SNX33, USP4, SH3PXD2B, DENND1B, ZNF143, HAPSTR1, MORF4L2,
ROCK1, LCOR, PPARG, VPS18, MYO1C, APOLD1, SALL2, CLPB, TMED1, POGK, PLIN2, EXOSC2, CRK, SNAP23, NFE2L1, LRRTM2, RAB13, AKAP9, PLEKHG5, GOLGA4, HSPA4, HDLBP, LRRC58, CLIP2, DEPTOR,
USF1, DHX32, FOXO4, PEX11A, SLU7, ARHGEF5, TLR5, CGNL1, ADAMTS7, WDFY3, BCL9L, NEK7, ZBTB20, CHD8, SMIM13, RTN4RL1, NACC2, TM9SF3, KMT5B, ATP5ME, C2CD2L, DOK5, MARVELD2, NCK1, KRT23,
ARHGEF12, GAK, CSNK1E, RBMX2, SLC25A26, MAPDA, ADCY2, NDUFS5, EPHX1, AP2A2, ABHD6, DFFA, AK2, AP1M1, ILDR2, PPM1L, TMEM141, EMC7, ATP6V1C1, ATP9A, TRIP11, AMER1, CEBPG, WDR73, SQSTM1,
ITPKC, KLHL24, RAB11FIP4, PPM1G, BCL10, PHOSPHO1, ETNK1, PGAM2, ACAT1, UNG, WWC1, EVI5L, CCDC154, SETD2, APIP, CCDC6, RFFL, KIFC3, NPEPPS, DUSP22, TRAF3, WAPL, YAP1, ADAP2, UBR4,
GPBP1L1, SECISBP2, BBLN, VWA3B, SLC26A1, ADAM11, GRIP1, COBLL1, PSMD13, MXD1, MAP3K11, ARID1B, TLE3, TAF7, PITPNM2, ERBIN, STAT3, TRAPPC10, MBNL1, FBXL3, PPL, DNAJC3, USP34, ATG4D, ERF,
EPB41, USP28, GABARAPL1, FITM1, BCORL1, SMC1A, CREBBP, SBNO1, GIGYF2, C14orf119, STK36, WDR7, NOTCH2, TAB3, PDCD4, USP47, AARS1, TM4SF4, MARCO, MAFG, MTHFD1L, NDUFA3, CCAR1, FAT1, UBE2Z,
APOA4, DOCK5, LONP1, PPP1R21, COX7C, POLR2H, RAP1A, RLIM, CDC42EP5, MAFK, GNS, DUS1L, HIPK2, SPTLC1, PCSK7, IFT20, CREG1, DHRS11, CASP8AP2, GCLC, FBXO47, GOLIM4, USF3, RIOK3, MRPS33,
CDC42BPA, KIAA0319L, MNT, S1PR2, ACADVL, BACE1, PTPRK, USP35, CPT1B, CSDE1, DDX10, FBXO9, RABEP2, TBCA, ZNF516, RTF2, MBTPS1, MSANTD4, SLC1A2, ZSWIM4, PRR16, GPATCH2, RORA, VIRMA, PKDREJ,
TUBB6, ZBTB7B, NECTIN1, ARPP19, TMEM82, ALDH2, C3orf70, SPTBN1, ANKRD11, TSC1, COQ3, EPC2, USP15, ZFAND3, ZBTB22, DENND4C, APOC2, LRRFIP2, SRXN1, C1orf122, GPAT3, SLC6A13, ANKRD13A, TACC2, CGRRF1,
UNC119, RAB11FIP1, CDON, PBXIP1, SERTAD1, TNS2, CRELD2, EVI5, DYNC1H1, SFR1, CAPG, MSL2, MICU1, RBM47, NUP98, RING1, MTIF3, CPNE8, CDC6, PSD3, EDEM3, MAP3K1, ABL2, ATXN3, KMT5A,
ARL6IP1, GMEB1, IGSF11, NTRK3, LRRC45, SPTAN1, NR2C2, ACSF2, TMPRSS2, SPPL2A, IFITM5, RANBP10, GAS2L1, TDG, IGIP, GHDC, ITIH6, BCL2L15, SMARCC1, ELOA, UNC119B, DUSP4, ESRP2, SARAF, LBP,
APC, PLLP, LAMB3, PFKL, DNAJA2, GNPTG, PON2, CLTC, RFC1, MRPS21, AOX1, ENSA, KRT10, SMLR1, SLF2, ANXA7, SCRIB, LY6D, DUSP3, SNX12, MYH9, PTDSS1, TOMM7, WASHC2C, SPOP,
AKAP10, KRT222, CGN, ZSWIM8, YPEL5, APLP2, SDSL, FBXW7, GTF2IRD1, OSBPL11, OSBPL2, HNRNPU, TANGO6, ZRANB2, EHMT2, RNF24, SLC37A3, APOB, OTULIN, TCF20, ZFR, OST4, S100A8, NARS1, NDUFS6,
INHBC, SLTM, TENM3, ERCC2, NDUFA1, UPF2, RHOBTB2, COA7, DTNBP1, UPRT, FZD6, SLC30A1, CCDC124, PKP1, SETD1A, VCP, MVP, ADCY6, ATP2B1, SART3, TPM2, ERC1, ETV3, JMY, RIPK4,
ZKSCAN1, CTSB, TMEM95, KCMF1, SMC6, MEX3C, HMGXB4, LSM11, DNAJC13, MAGI3, PAK1IP1, HSD17B4, AFTPH, CLDN12, GOLGA5, TSGA10, P3H2, PSME4, KLHDC10, TNFRSF12A, MAST2, SULF2, TRAF2, TENT4B, HIVEP1,
SACK1G, CPLANE1, ZBTB10, ARFGEF2, PHF3, SAMD8, RHBDF2, SKAP2, PFKM, CDYL2, AFF1, GALNT2, PIK3C3, ZNF106, LYSMD3, H6PD, CPSF6, BLVRB, DHRS7B, APMAP, MANEAL, NASP, DNAH12, NET1, ZFP91,
FAM241A, B3GNT2, RNF19A, CCDC88B, MON2, SLC51B, BRWD1, MFN1, SERTAD2, MIEF2, GAN, RRAGD, SMCR8, SETD1B, SCP2, STAT5A, UPF3A, STRBP, COPB2, RASA1, KCTD21, PPP1R15B, SLC27A4, GGNBP2, ATP6V1D,
CMTM4, C1QL4, BCCIP, OGDH, HECTD1, AGPAT3, RILPL1, BIK, ZBTB21, HDIP1, RBM15, ALDOA, TNPO2, IPMK, MLEC, CLCN3, ZNF512B, ABCC4, PDP2, USP32, ZFYVE1, SYNPO, OAZ2, STRN, SRRT,
WDTC1, RIMS2, FKBP9, PSMC4, IGF2R, TRAF4, SLC22A7, BCL2L13, PHF23, AARS2, ZMYM4, ZNF385A, FXR2, L3HYPDH, AFF4, MAPKAPK2, CCDC47, CPNE1, RARA, MIDN, SOWAHB, EIF4G1, TNK1, TNRC6B, GTF2H5,
GRPEL2, MFAP3L, AXIN1, MAN1B1, ATXN7L3, DNAJB11, SLC4A4, HIF1AN, NCBP2, ENTPD5, TFAP4, MEX3D, GMFG, EIF5, BRIP1, RGS14, TNKS2, NDUFB4, HERC2, LNX2, GATA6, GHITM, NUTF2, FBXO46, KIF21A,
KDM5C, SH3BP2, SLC66A1, CRIP2, DCAF5, TXNRD1, PLIN3, NCOA1, PPP1R12B, AFDN, GRN, LINC02560, PSMC5, DNAJA1, MINK1, COX17, CCDC181, CCDC92, TUBA8, SUCLA2, ZFHX3, PTPRO, FRAT1, AP1AR, VPS13C,
INHBE, NLGN3, KREMEN1, PCSK5, SS18L1, SPMIP7, TRIP4, TOP2B, TMCC3, MMD2, ATP6V1A, NUPR1, TRIP12, TDRP, HEXIM1, C5AR1, ICMT, USP25, SNX29, TESK1, FXYD2, FAHD1, GNB1, PEBP1, KANSL2,
ZCWPW1, PDGFC, MICAL3, LRP6, HYAL2, STX2, REXO2, KANK1, DAG1, IRAK3, ZNF354C, ADAM9, PALS2, LTO1, MAPK8, VWF, UBE2O, ASCC3, METTL14, C1orf115, CCDC9, SLC11A2, CAMK2G, ANXA5, GATAD2B,
EAPP, WASF1, BTBD9, LAPTM4B, IKBKG, SMARCA4, TXNDC17, RO60, CCDC12, TAOK1, OBSL1, B3GLCT, REL, MIDEAS, YY1, FRS2, INSIG2, BECN1, CCSER2, WFDC2, EFNB1, GAL3ST1, ASDURF, VPS13D, CLSTN3,
RNF10, NCBP3, PBRM1, SOX6, PARD3, IGSF5, HNRNPUL2, HERC1, WDR70, KHNYN, SNTG1, RAPGEF2, PEDS1, OTUD7B, DCUN1D4, FEZ2, COL5A3, RIDA, KIF13B, TOP3A, PXMP4, PRAP1, SYNGR4, CHPT1, VCL,
SRC, PCDH1, HNF4A, SOWAHC, SLC35E3, GFOD2, ARSA, KDM6B, HR, BRMS1L, KIF16B, FLVCR2, ZHX3, PCSK6, PARD3B, TPD52, RHBDF1, BPTF, SEMA4B, IBA57, FANCM, DENND11, HNRNPM, CAMK2N2, STXBP5,
SEC11A, CLTB, ITPR2, UCHL5, UBR5, SLC9D1, ASH1L, P4HA2, CHCHD6, PRDM10, CEP170B, MEA1, SLC25A34, BCL7B, USP10, UBAP1, SUPT5H, STARD3

Study: GSE220520
Link: https://rummageo.com/term-search?q=GSE220520
